Silenced gene: SPAG5
Species: Homo sapiens
Database: CM4AI KOLF21J CRISPRi Gene Perturbation Atlas, Harmonizome

Up-regulated genes (247):
ETV7, SPINDOC, SPAG6, CFAP141, MRPL55, ACER1, UBE2L5, FABP1, CEP70, DOK2, EGR2, TMEM132D, TNFRSF13B, PCDHGA1, PNPLA8, BHLHE40, SSTR5, ABCA4, MLLT11, GRIN1, CCDC170, KCNV1, RERGL, CHD8, ALOX15,
CILP, EP400, SPHK1, STX12, CMPK2, ADGRG1, RGPD6, NXPH3, CDH5, PGM5, OVGP1, SYT15, FER1L6, XCR1, PLA2G2C, LGALS14, PLEKHG6, GALNT17, SLCO1C1, UPK3BL2, RAB36, CCDC27, CRACR2A, TNNI1, CRYZ,
BMX, RUFY4, KRT17, GJA5, GNAT1, ABCA13, CXCL6, FRMPD2, SPTBN5, RNF222, COL19A1, QTRT1, FAM153A, NKX3-1, CX3CR1, HRH4, PPP2R2C, KLHL29, GALR3, S100Z, CARM1, GET1, USH1G, BAG3, CLDN16,
HAMP, CSAG1, CYP46A1, AMIGO2, GALP, PLEKHO1, OR2AG1, CHRD, TGM1, MYL4, PCDHA2, BFSP2, ADAM12, HKDC1, PCDHGA4, SCIMP, MIA, SHISA6, KLF1, EOMES, SPMIP1, KLF2, ZNF479, LRRTM2, H1-6,
LGALS2, TIMM29, DGLUCY, DUXB, PAPOLB, EHF, STYXL1, MGAT4D, AVPR1A, OTOF, LRRC71, SLC2A8, SERPIND1, IL1R2, ACTL10, GPR83, CARMIL3, PLXNA4, HGD, KCNK2, ICAM2, CARNS1, CMSS1, BIRC3, ZFP92,
SLC24A2, CDHR3, ETNK1, TBX22, DRICH1, BTBD16, TIGD3, FETUB, SULT6B1, TMEM82, MAEL, RASL10A, MYL11, OR2AJ1, ARHGAP22, SPATA46, PON1, ASMT, FGF8, KLRF1, CTSO, MBOAT4, TRIM50, MINDY4B, MYOM2,
KLHL31, GJA1, GBX2, APLP1, DDIAS, MSANTD2, ANKRD2, NLRP6, IL17REL, ZMYND12, RAB40A, ABCC9, HTR1E, POP7, GALNT2, HSPB2, FIZ1, APOC2, CCR4, BHLHA15, PTPN18, RTN1, AGR3, TGM2, MAP3K19,
ACKR2, SAMM50, TFPI, GPR85, IFT27, FNDC7, OR52N5, FADS6, IL21R, ICA1L, JAZF1, GMPR, SLC38A5, TMPRSS11F, ENPP6, PPARD, GBP1, DHRS9, CPN2, TNFRSF10B, MPPED1, CX3CL1, IGSF5, G6PC3, P4HB,
CHRM1, SPON2, CCDC88A, PHGR1, MCM5, OR2AG2, F10, TMSB10, SOX1, KPNA1, TDG, H2BC3, ETNPPL, ATPAF1, FAM240A, SLC22A10, GUCY2F, ADAM7, MACO1, GOLGA8R, OXGR1, TRA2A, RHOV, PIWIL3, PTP4A1,
ICAM4, DPP8, MUC13, PTGFR, CARD9, PROP1, GCNT3, ALDH3B1, EBF2, FUT7, MPP4, P2RY6, B4GALNT1, TMEM238L, OPTC, ARHGAP40, BATF2, FCER1G, FAM50B, SLC2A5, KCNAB1, ERGIC2
